Organism: Homo sapiens
Source: Harmonizome dataset Tahoe Therapeutics Tahoe 100M Perturbation Atlas
Set type: drug perturbation
Association: gene-drug perturbation associations by differential expression of gene following drug perturbation
Measurement: gene expression by RNA-seq

Increased expression (100):
- FN1 (fibronectin 1)
- NDRG1 (N-myc downstream regulated 1)
- VEGFA (vascular endothelial growth factor A)
- IGFBP3 (insulin like growth factor binding protein 3)
- P4HB (prolyl 4-hydroxylase subunit beta)
- SERPINE1 (serpin family E member 1)
- CALR (calreticulin)
- BNIP3L (BCL2 interacting protein 3 like)
- CANX (calnexin)
- LDHA (lactate dehydrogenase A)
- UBR5 (ubiquitin protein ligase E3 component n-recognin 5)
- ITGB1 (integrin subunit beta 1)
- PDE10A (phosphodiesterase 10A)
- CADM1 (cell adhesion molecule 1)
- ESYT2 (extended synaptotagmin 2)
- KCNMA1 (potassium calcium-activated channel subfamily M alpha 1)
- ARRDC3 (arrestin domain containing 3)
- SPOCK1 (SPARC (osteonectin), cwcv and kazal like domains proteoglycan 1)
- COL6A3 (collagen type VI alpha 3 chain)
- LOXL2 (lysyl oxidase like 2)
- MRTFA (myocardin related transcription factor A)
- HSP90AB1 (heat shock protein 90 alpha family class B member 1)
- SPTBN1 (spectrin beta, non-erythrocytic 1)
- PCBP2 (poly(rC) binding protein 2)
- ADAM17 (ADAM metallopeptidase domain 17)
- TNIP1 (TNFAIP3 interacting protein 1)
- ICAM1 (intercellular adhesion molecule 1)
- RAB6A (RAB6A, member RAS oncogene family)
- HIVEP2 (HIVEP zinc finger 2)
- PPP1R15A (protein phosphatase 1 regulatory subunit 15A)
- MRPS6 (mitochondrial ribosomal protein S6)
- UBA6 (ubiquitin like modifier activating enzyme 6)
- MYH9 (myosin heavy chain 9)
- ATP13A3 (ATPase 13A3)
- GOLGA4 (golgin A4)
- PABPC1 (poly(A) binding protein cytoplasmic 1)
- CAMTA1 (calmodulin binding transcription activator 1)
- SPAG9 (sperm associated antigen 9)
- HNRNPA2B1 (heterogeneous nuclear ribonucleoprotein A2/B1)
- KMT2E (lysine methyltransferase 2E (inactive))
- SPARC (secreted protein acidic and cysteine rich)
- GAPDH (glyceraldehyde-3-phosphate dehydrogenase)
- POSTN (periostin)
- TFG (trafficking from ER to golgi regulator)
- PDIA6 (protein disulfide isomerase family A member 6)
- COPA (coat protein complex I subunit alpha)
- RICTOR (RPTOR independent companion of MTOR complex 2)
- ERO1A (endoplasmic reticulum oxidoreductase 1 alpha)
- AXL (AXL receptor tyrosine kinase)
- SKIC3 (SKI3 subunit of superkiller complex)
- RAB2A (RAB2A, member RAS oncogene family)
- CD109 (CD109 molecule)
- TRAM1 (translocation associated membrane protein 1)
- DPYSL2 (dihydropyrimidinase like 2)
- KIF1B (kinesin family member 1B)
- LOX (lysyl oxidase)
- SQLE (squalene epoxidase)
- HMGA2 (high mobility group AT-hook 2)
- SOD2 (superoxide dismutase 2)
- ELL2 (elongation factor for RNA polymerase II 2)
- MMAB (metabolism of cobalamin associated B)
- EEF1A1 (eukaryotic translation elongation factor 1 alpha 1)
- SUCO (SUN domain containing ossification factor)
- TM4SF1 (transmembrane 4 L six family member 1)
- SETD5 (SET domain containing 5)
- HILPDA (hypoxia inducible lipid droplet associated)
- FAT1 (FAT atypical cadherin 1)
- P4HA1 (prolyl 4-hydroxylase subunit alpha 1)
- NBAS (NBAS subunit of NRZ tethering complex)
- RBPJ (recombination signal binding protein for immunoglobulin kappa J region)
- YWHAZ (tyrosine 3-monooxygenase/tryptophan 5-monooxygenase activation protein zeta)
- WASF2 (WASP family member 2)
- MLF1 (myeloid leukemia factor 1)
- PICALM (phosphatidylinositol binding clathrin assembly protein)
- EIF4A2 (eukaryotic translation initiation factor 4A2)
- PHC3 (polyhomeotic homolog 3)
- ZFAND3 (zinc finger AN1-type containing 3)
- GRB10 (growth factor receptor bound protein 10)
- OGA (O-GlcNAcase)
- EIF2AK3 (eukaryotic translation initiation factor 2 alpha kinase 3)
- PLEC (plectin)
- ZNF292 (zinc finger protein 292)
- HIP1 (huntingtin interacting protein 1)
- RNF145 (ring finger protein 145)
- APLP2 (amyloid beta precursor like protein 2)
- SLC2A1 (solute carrier family 2 member 1)
- MSN (moesin)
- BBX (BBX high mobility group box domain containing)
- AKT3 (AKT serine/threonine kinase 3)
- ADAM9 (ADAM metallopeptidase domain 9)
- HELZ (helicase with zinc finger)
- ADM (adrenomedullin)
- FOXJ3 (forkhead box J3)
- TPM3 (tropomyosin 3)
- RABGEF1 (RAB guanine nucleotide exchange factor 1)
- SHB (SH2 domain containing adaptor protein B)
- HNRNPR (heterogeneous nuclear ribonucleoprotein R)
- KDM6A (lysine demethylase 6A)
- TBC1D23 (TBC1 domain family member 23)
- NOTCH2 (notch receptor 2)

Decreased expression (100):
- COL1A1 (collagen type I alpha 1 chain)
- VIM (vimentin)
- CDH13 (cadherin 13)
- IER3 (immediate early response 3)
- ASPH (aspartate beta-hydroxylase)
- HSPA5 (heat shock protein family A (Hsp70) member 5)
- ACTG1 (actin gamma 1)
- DCBLD2 (discoidin, CUB and LCCL domain containing 2)
- TIMP3 (TIMP metallopeptidase inhibitor 3)
- CD44 (CD44 molecule (IN blood group))
- DPYD (dihydropyrimidine dehydrogenase)
- COL5A1 (collagen type V alpha 1 chain)
- TMSB10 (thymosin beta 10)
- RPS6 (ribosomal protein S6)
- CAVIN1 (caveolae associated protein 1)
- CALD1 (caldesmon 1)
- COL1A2 (collagen type I alpha 2 chain)
- RPL35A (ribosomal protein L35a)
- RPS8 (ribosomal protein S8)
- TRPS1 (transcriptional repressor GATA binding 1)
- ADAMTS6 (ADAM metallopeptidase with thrombospondin type 1 motif 6)
- NKAIN3 (sodium/potassium transporting ATPase interacting 3)
- EXT1 (exostosin glycosyltransferase 1)
- ZBTB20 (zinc finger and BTB domain containing 20)
- GLIS3 (GLIS family zinc finger 3)
- SEMA5A (semaphorin 5A)
- PSD3 (pleckstrin and Sec7 domain containing 3)
- TPT1 (tumor protein, translationally-controlled 1)
- RPS24 (ribosomal protein S24)
- RPS3 (ribosomal protein S3)
- NALF1 (NALCN channel auxiliary factor 1)
- ABI3BP (ABI family member 3 binding protein)
- TMSB4X (thymosin beta 4 X-linked)
- TRIO (trio Rho guanine nucleotide exchange factor)
- CNTN5 (contactin 5)
- NAV1 (neuron navigator 1)
- INHBA (inhibin subunit beta A)
- MAML2 (mastermind like transcriptional coactivator 2)
- RPL26 (ribosomal protein L26)
- FOXP1 (forkhead box P1)
- RPL28 (ribosomal protein L28)
- TMEM158 (transmembrane protein 158)
- F3 (coagulation factor III, tissue factor)
- COL6A2 (collagen type VI alpha 2 chain)
- YWHAB (tyrosine 3-monooxygenase/tryptophan 5-monooxygenase activation protein beta)
- SLC4A7 (solute carrier family 4 member 7)
- SLC24A3 (solute carrier family 24 member 3)
- RPLP1 (ribosomal protein lateral stalk subunit P1)
- DST (dystonin)
- PLOD2 (procollagen-lysine,2-oxoglutarate 5-dioxygenase 2)
- NEK10 (NIMA related kinase 10)
- SORBS2 (sorbin and SH3 domain containing 2)
- RPS20 (ribosomal protein S20)
- RUNX1 (RUNX family transcription factor 1)
- PLCB1 (phospholipase C beta 1)
- RPL23 (ribosomal protein L23)
- RPL34 (ribosomal protein L34)
- FRMD4A (FERM domain containing 4A)
- VCL (vinculin)
- PRSS23 (serine protease 23)
- NREP (neuronal regeneration related protein)
- ASAP1 (ArfGAP with SH3 domain, ankyrin repeat and PH domain 1)
- IL6ST (interleukin 6 cytokine family signal transducer)
- EIF5B (eukaryotic translation initiation factor 5B)
- RPS10 (ribosomal protein S10)
- RPL36 (ribosomal protein L36)
- SMYD3 (SET and MYND domain containing 3)
- RPL11 (ribosomal protein L11)
- ADAM12 (ADAM metallopeptidase domain 12)
- GRIK5 (glutamate ionotropic receptor kainate type subunit 5)
- RPS21 (ribosomal protein S21)
- RPL38 (ribosomal protein L38)
- NAMPT (nicotinamide phosphoribosyltransferase)
- SOX4 (SRY-box transcription factor 4)
- UQCRB (ubiquinol-cytochrome c reductase binding protein)
- NRP1 (neuropilin 1)
- RPS15 (ribosomal protein S15)
- RPL8 (ribosomal protein L8)
- HLA-B (major histocompatibility complex, class I, B)
- CALM2 (calmodulin 2)
- OSMR (oncostatin M receptor)
- LAMC2 (laminin subunit gamma 2)
- SLC25A36 (solute carrier family 25 member 36)
- MYL12B (myosin light chain 12B)
- SRGAP1 (SLIT-ROBO Rho GTPase activating protein 1)
- RPL27 (ribosomal protein L27)
- KHSRP (KH-type splicing regulatory protein)
- RPL37 (ribosomal protein L37)
- CAP1 (cyclase associated actin cytoskeleton regulatory protein 1)
- ZMYND8 (zinc finger MYND-type containing 8)
- CUX1 (cut like homeobox 1)
- RPL9 (ribosomal protein L9)
- THY1 (Thy-1 cell surface antigen)
- NHS (NHS actin remodeling regulator)
- RPL18 (ribosomal protein L18)
- AHNAK (AHNAK nucleoprotein)
- ADAMTS12 (ADAM metallopeptidase with thrombospondin type 1 motif 12)
- GNB1 (G protein subunit beta 1)
- RPL19 (ribosomal protein L19)
- GLIPR1 (GLI pathogenesis related 1)

Gene list: Belinostat_HS-578T
Belinostat perturbation in HS-578T cell line (Tahoe Therapeutics)
